Gene set: 3d PEN
Species: Rattus norvegicus
Database: Enrichr library TG GATES 2020
Set type: genes differentially expressed in rat or human cells and tissues after a compound
Resource: https://toxico.nibiohn.go.jp/english/

Genes (104):
Acot4, Acsm2, Akr7a3, Aspm, Aurkb, Birc5, Bub1, C2h4orf33, C2h4orf46, Cacna1f, Ccna2, Ccnb1, Ccnb2, Cdc20, Cdca2, Cdca3, Cdca5l1, Cdkn1a, Cdkn3, Cenpw, Cks2, Crym, Cyp4f17, Dusp1, Ech1,
Ect2, Fabp5, Fbxl17l1, Gca, Gck, Glyatl2, GM4961, Gpsm2, Gsta3, H1f10, H2ax, Hnrnpa2b1, Hpse, Hycc2, Kif18b, Kif20a, Kif22, Kif23, Knstrn, Cdk1, LOC100911946, LOC102555400, LOC290071, Mad2l1, Mbp,
Mdp1, Mki67, Mllt3, Ncapd2, Neto2, Nuf2, Nusap1, Odf2, Pabpn1, Parpbp, Pbk, Pclaf, Pklr, Pla2g2a, Plk1, Prc1, Prlr, Prr12, Ptger3, Pttg1, R3hdm2, Rab30, Racgap1, Rbl1, Rbm39,
Rdh5, Rprm, RT1-CE5, Sapcd2, Selenow, Shcbp1, Shf, Ska1, Slc2a5, Slc39a4, Slco1a6, Spag5, Spc24, Spc25, Stac3, Stk35, Tacc3, Tk1, Tm7sf2, Tmem178a, Tmem79, Top2a, Ttk, Ube2c, Urad,
Vnn1, Wipi1, Zscan5b, Zwilch
